# BRD-K04887706_AKT-inhibitor-1-2_MCF7_3_h_10_um

Organism: Homo sapiens
Source: Harmonizome dataset LINCS L1000 CMAP Signatures of Differentially Expressed Genes for Small Molecules
Set type: small molecule perturbation
Association: gene-small molecule associations by differential expression of gene following small molecule perturbation
Measurement: gene expression by L1000 assay

Increased expression (88):
CD8A, SPTLC2, 1060P11.3, PBX1, KRT17, ABCG1, IGF2BP3, SYT1, JUN, CLU, NID2, COL4A5, ALDH1A1, NEAT1, DDX17, NRN1, CLEC3B, TJP1, CD163, SPARCL1, CCN1, NIBAN1, TGFBR2, TCF4, HS3ST2,
CMAHP, CCL18, HSP90B1, ENPP2, PGM1, ANO1, EGR1, AGTR1, KLHL24, SNAP25, CCNG2, DEPP1, KCNJ15, H1-2, AQP1, FAM3C, MAGEA6, PECAM1, INSIG1, EIF5A, AKAP12, AMIGO2, NUPR1, ANXA3, FYN,
APOD, PAN2, CAV1, COLEC12, BNIP3L, TNPO1, TNFSF10, KLRK1, CPA3, C1QA, CSF2RB, VIM, CPB1, ATF3, RELB, ZBED2, SELENOP, IGF1R, PRSS21, PEG10, IRAG2, BHLHE40, H2AC6, ADM, VCAM1,
MCOLN1, FN1, NBPF10, ACLY, CD24, TRBC1, MAGEA3, CAMK2N1, PDE2A, FBN2, IFI27, MTUS1, TSPAN1

Decreased expression (41):
TMEM164, ACTN1, CEACAM5, EEF1D, LMO2, PRR7, SCGB2A1, CDK5R1, DENND2D, GALNT3, SLC25A13, AGT, ID4, RPS11, NR4A2, GSTA1, MME, H2AX, FOS, PDZK1, TSC22D2, CHI3L1, NQO1, ACSL5, DKK3,
ACAT2, CRABP1, CKLF, CYP3A5, MYLK, SPON1, NACC2, FAS, SLC37A4, KRT15, CCNE2, ZDHHC6, DHRS11, NOP16, EPHB2, CEBPA
